Perturbed factor: FOXM1 (DataSet_03_091)
Organism: Homo sapiens
Source: KnockTF
Method: differential expression after knockdown or knockout of a transcription factor or cofactor; direction is not given

Most changed genes, in the source's order (500):
ANKRD11, FOXM1, NAA15, DR1, PLEKHA6, NMU, MAPK3, DIXDC1, NDE1, ST7L, SSTR4, REM1, PAX1, IFI27, ARNT2, GGT5, MORN1, CYP4F11, HSD17B3, CSF2, WASL, CDKN3, FGFBP1, ECE2, ZXDB,
EDA2R, PRKCE, SPO11, KAT2B, ZNF302, PTPRG, CDC25B, IFIT1, SLC34A2, PDE9A, MMP10, FOXJ1, KCNK3, KCNQ3, CST4, PRB3, MATN4, BFSP2, SOX30, H4C1, LHX5, MTNR1B, CORO2B, AP4M1, ANXA10,
DEFB1, COL19A1, ITK, PMS2P2, KIAA1614, ALG12, SPRR3, ASAP3, GAL3ST4, HOOK1, DNMT3L, LRRC19, TMEM176B, DHRS7B, ADAMTS6, SLC7A10, FEZF2, TRPM6, FGF16, GNPDA1, OPCML, WT1-AS, MLXIPL, CENPA, KIF20A,
QTMAN, ARHGEF10L, GALR3, EREG, AKAP12, PAK1IP1, CKMT2, RORC, OLFML2A, TIMM50, TNFSF18, ACOT9, DMXL1, CPSF1, NKTR, SLC1A3, HOXC5, EDN2, SLC6A9, MOGAT2, MYL1, WNT7A, LY9, SPN, TMC7,
CDIPT, HPX, CCNA1, STXBP6, IFI6, GZMA, CYP1A1, CLEC10A, SLC30A4, RAPGEF3, MT4, GALNT12, SULT1E1, HHIPL2, KCNQ4, OR52A1, FAM50B, IRF2BP1, CYBRD1, RIC3, HSD17B11, ZNF12, CXCL2, ADIPOR1, PAN2,
GFAP, PROM1, MN1, FGF7, CCK, IL13RA2, PRKY, CBL, RPL3L, HTR1E, CAMK2A, HMGA2, FAT2, CHIT1, KRT14, VILL, KRT20, PLXDC2, ZNF549, A2M, MACROD1, TRPM4, CADPS2, CEND1, WDR25,
FBXO22, CCT8L2, GPR173, HMGN4, ZNF91, CIAO1, TROAP, KLC2, SLC29A3, ODF2, MED1, RGS2, ADGRB2, SLC26A2, BTK, CNGA1, CD300C, CRYGB, MAS1, DAGLA, GTF2H2B, CBX2, TRMT2A, SEMA6B, SLC27A3,
DYNC1LI2, SRPX, TOE1, RASL10A, KRT75, ZKSCAN4, ZSWIM1, ANKRD40, PITPNM1, GRIK5, HSPBAP1, KIF5B, NEK2, AFG3L2, GSR, HLA-DPB1, BASP1, C7, CYBA, LRRC32, TOPORS, STAR, WIF1, ABCA8, IL10RA,
DDR2, CTNNA2, SIT1, RYR1, SV2B, CYP27B1, APOC3, GAS2, NLGN1, HPD, ASPA, UNC5C, GRB14, IL18, C8A, ABCB8, SLCO1B3, LRRTM2, TRH, UPK3B, CD5L, RDH16, HCN4, B3GALT5, CNTN2,
PTH, ZPBP, VPS50, TERT, DSCR4, RHBDL1, IL10, NR2E1, HNF4G, MAGEB1, ABCD2, CRYGA, ZFP2, F13B, CALCR, SCGB1D1, IL5, RFX2, AVPR1B, GAGE1, LGALS2, GABRD, H1-4, FOS, TGFB1I1,
VEGFC, SCN1A, BARX2, KLRC4, EPB42, PCDHGA9, AUTS2, RHOBTB1, ZNF862, AQP5, KANK3, FAM169A, H4C11, H2BC17, GYS2, DENND5B, RAG2, RUNDC3B, BTBD18, MYH7B, CYP2C19, KLHL1, TRAT1, ZNF154, ARHGAP5,
PLEKHO1, TESC, XYLT2, LIME1, AGPAT4, SYNPO2L, GPR85, MMP28, MYL7, GIPC2, PEAK1, KCNE5, CLCA4, STAP1, CCDC134, STAB2, FBXO40, TMEM156, FHL5, GKN1, IRX4, PAQR5, DCHS2, QPCTL, LGALS13,
MCM3AP-AS1, ACTL7A, KHDC1L, CYP2W1, LRRC31, PNPLA3, RAVER2, GFM1, WDR19, PDE11A, BAIAP2L2, MZB1, MTNR1A, TAS2R10, EMX2, NAALAD2, CCNA2, NUCKS1, S100A2, MMD, PARG, NUCB2, TTC38, RHOD, IRF8,
BLK, HTR1B, GK2, SLC24A2, CCZ1, LOXL1, SEMA3A, ZNF268, IRX5, MICAL3, ABCA5, ABCA12, WNT7B, MAP3K6, NKAIN1, CCDC87, NDEL1, SYNGR2, UBTD1, TBX21, CENPE, STT3A, DUSP6, EFNB1, NNT,
COX7A1, FMNL1, PVALB, RGS11, SYNGR4, TMSB4Y, CD226, CASQ2, TNFRSF9, OCM2, ZNF442, H3C8, MGC2889, LRRC15, STUM, MAP3K1, CDH22, MAGEC3, PARP8, PSTPIP2, L1TD1, CRCT1, ZNF556, FASTKD4, CHRM5,
INO80B, LAMA1, CDKN2C, HSD3B1, CRLF1, LY6G6C, KCNB2, ALDH8A1, PTTG1, MYL10, RC3H2, HMOX1, LAMC2, CRMP1, TFF1, AREG, CPA3, SPINK1, GABRR1, NKX3-2, MCAM, AMOT, MXRA5, ZNF184, YPEL1,
SUSD5, CCPG1, FBXO31, TACSTD2, TADA3, KLF7, ZCCHC24, CYP3A4, PPM1D, ICAM3, ACAP1, CD2, PTGER1, DOK5, GPSM2, ARID4A, GRPR, ZFHX3, TTC9, SOCS7, SMPD3, SNX24, CD82, PSG7, MS4A1,
P2RX5, H3C6, ZNF358, SMTN, DHX34, POLD2, DCAF7, CLK4, HSPA6, IL1R1, C3orf52, SLC30A1, PLAT, SUSD6, GALT, LGALS9, B3GAT3, FCGR2A, DGAT1, NR1H3, KIF3B, CNN1, HSD11B2, FILIP1L, SIPA1,
ABCG1, PKIA, GC, APOH, SLC16A4, FXYD1, TNNC2, GNLY, C5, KISS1, TTLL1, IL17RA, ITGB7, BDKRB2, REG1B, PNLIP, PTPRT, AADAC, LRRC37A3, TLR3, TRDMT1, EXTL1, CCR7, PIP, TRPC6,
GFI1, RPGRIP1, DSG1, GLI1, HP, ASGR1, TBX19, C22orf31, HOXA7, BRME1, NKX2-2, DCC, SCN8A, CDK6, SPINK4, H2BC15, RPL23AP32, SCNN1G, ALOX15, IBSP, COLEC10, CSF3, H2BC13, CACNB4, IGSF1
